Organism: Homo sapiens
Source: KEA3, L1000FWD kinase drug targets library
Content: genes that change under drugs that target the kinase (L1000)

Genes (466):
NQO1, TCTN2, CTSB, ADAMTS1, SORL1, H2BC6, IL17RB, CYLD, H2BC12L, RHOH, EML3, SPEN, PSMD9, SDC2, EDNRA, OXTR, MTPAP, NMU, FXYD3, CD48, ITGA6, KRT19, SLC25A4, ALDH1A2, SCAF8,
CAV1, EREG, TPSAB1, AKR1C1, BAG5, ADO, CD9, NOLC1, DNAJB9, HOPX, GLRX, DICER1, ETNK1, TMBIM1, DPYD, RBM25, MARCKS, ELANE, PLAT, SACM1L, SLC6A14, PNO1, ZNF134, BEX1, GSTA1,
COX7A1, CD55, BRD2, KDELR3, COCH, NOP16, MUC5AC, SPDEF, KLHDC10, ARPP19, RCHY1, HNRNPD, EIF5, EIF3J, DPYSL2, ZNHIT6, CCL2, APOC1, JADE1, CILP, CYP2J2, GRWD1, NUP98, AKAP8, HMOX1,
NUDCD3, SERPINB3, RLF, CD8A, ABCF3, NKX3-1, IFIT1, CDK2AP1, NOL11, H2AC6, NOL3, GREM1, CLU, MYC, SERPINA3, PAPOLA, GCG, GNAS, UGT2B17, MSMB, ASPN, PPARGC1A, PTGER4, PTRH2, ZG16,
RTN4, DACH1, MT1F, COL14A1, SLC16A3, SYNCRIP, TPSB2, MT1M, CADM1, BHLHE41, ZNF263, GNL3L, STAB1, WDR43, EIF4B, RBPMS, GNAL, DNAJB2, LAMP3, PSMG1, ELF4, AHNAK, BPI, PSENEN, IL2RG,
CP, MAX, RPL38, BLCAP, YKT6, SUV39H1, CCDC92, BCL11A, TPM2, CDC42EP3, CPA3, IFI30, RPL10, TTC3, H2BC12, ZHX2, SPOCK1, ESR1, MFAP2, ITGBL1, ZNF148, NME1, BRCA1, VGLL1, ZMYM2,
PPBP, TRIB2, AFP, MT1G, ABHD3, SPINK1, CEBPZ, FADS1, SLC5A6, TMX4, PSCA, CCND1, ME3, BST2, GNB5, MSMO1, TUFT1, FAM117A, TGFA, IGKV4-1, PPP2R3C, FAR2, AFG2B, CRLF1, MT1H,
GUCY1B1, TNFRSF21, NPTX2, ACSL3, CHERP, SYNM, CST7, CST3, MGAM, MAP3K6, CSNK1A1, ID4, CXCL8, CTSG, EPS8, AKR1C2, SLC26A3, CCDC85B, ASPH, WFDC2, NCK1, GSN, RPL27A, CCL5, ATP6V0E1,
S100A8, SRSF6, TWIST1, RPS11, ZNF394, NR1D2, PLAU, HERC5, UGCG, CELF2, PCK1, SERPING1, SERPINB2, NSDHL, AKAP17A, APLP2, ATP2B1, HBB, MS4A12, IGF1R, MMP8, BEX4, BYSL, LINC00342, ACE2,
GATM, SNRK, PCM1, GPNMB, DKC1, AMDHD2, IGL, RAB4A, F3, CLCA4, ATP6V1D, KDM4B, ASRGL1, LCN2, SPARC, HES1, TGFBR2, EHD4, TRAPPC3, CD200, CD163, EIF2S1, LIMCH1, CCND2, APOL1,
DAAM1, P2RX5, APOL2, COL3A1, RNF4, ABCC3, NAMPT, MID1, NEDD9, RND3, RHOB, ABLIM1, NRIP3, MPO, DDX39A, EXOSC4, RAC2, CAST, EIF5A, CEACAM1, TSPAN7, COPS2, GRPEL1, PDCD4, PDXK,
FAP, DEFA4, ITGB1, OAT, PRTN3, TNFAIP8, PLAC8, MT1HL1, SIGIRR, PRDX1, AKR1B10, TOX3, GNS, RAB11FIP1, CLGN, MXI1, NUP62, G0S2, CLC, ITPR2, RPN2, PBXIP1, PTPN7, S100A14, SLC5A3,
HAPLN1, VDR, H2BC7, IGHM, ELOA, GAS2L1, CEACAM6, AREL1, NCOR2, H2BC9, NAP1L1, GRN, AQP3, CA2, CCL19, DPT, PCMTD2, RPL37A, ZNF410, CCN3, TMEM45A, H2BC5, ADD3, DCAF7, EVL,
CPS1, BTBD3, MYO1C, FGFR3, C2CD5, CBR3, ITIH2, OSBPL3, AP1S1, RRS1, MSL2, TAF1D, LYPLA1, KRT17, ACTR2, ARID4B, CSRP1, TACC1, CPM, ARL4C, KCTD12, GUCA2A, COL1A1, PEG10, HIRA,
CSTB, ADH1B, GPR183, FTO, TSPAN8, CA1, LAMTOR3, SEPTIN9, DDX10, ROBO1, FABP1, DLK1, CSNK1E, SRRM2, PHLPP2, MKKS, SYT17, REG1B, KRT6A, OLFM4, IFIH1, CEACAM7, TP53, DUSP1, MCTP2,
SMNDC1, DSTN, AZGP1, HSPA1A, CD151, MSLN, GAA, FOXJ3, AP3S2, MUC5B, CIRBP, CKB, AMIGO2, FN1, SCN3A, EFNB2, IGFBP1, NOC3L, GNAI3, DHFR, MT1X, GEM, DCN, PDE4B, CCDC86,
GAS1, CEACAM8, POLE2, LRRFIP1, CLK4, RSAD2, NFATC2IP, KLK11, ATF5, SEPTIN2, AGTR1, BASP1, ENOPH1, PLCB3, KDM6A, F2RL1, DDX60, HNRNPA3, MS4A3, CMTM6, NKG7, NPDC1, TENT5C, MEGF9, USP10,
ENPP2, TM4SF1, TCERG1, TOMM34, THBS2, TNFAIP6, ZC3H15, PLN, MYBPC1, CCNF, JMJD6, HSPA8, NAGA, IDH1, AKAP8L, PTPN18, NXN, ISG20L2, H1-2, RUFY2, ABCB1, SRRM1, PF4, WAPL, PCSK1,
RPIA, GGA2, TPM1, ANKRD10, IPO13, TATDN2, PDZD8, ALOX5, NAA15, PLAGL1, EIF3D, FBP1, TFPI2, ORM1, WDR3, TXNIP

Set: JAK1.JAK2.JAK3.TYK2 CPC014 VCAP 6H:BRD-K53972329-001-02-1:10
